Set: Tomivosertib_NCI-H596
Species: Homo sapiens
Database: Harmonizome dataset Tahoe Therapeutics Tahoe 100M Perturbation Atlas
Description: Tomivosertib perturbation in NCI-H596 cell line (Tahoe Therapeutics)
Set type: drug perturbation
Association: gene-drug perturbation associations by differential expression of gene following drug perturbation
Measurement: gene expression by RNA-seq

Increased expression (100):
- PRKG1 (protein kinase cGMP-dependent 1)
- SERPINE1 (serpin family E member 1)
- ENO1 (enolase 1)
- MYCBP2 (MYC binding protein 2)
- AREG (amphiregulin)
- UBA6 (ubiquitin like modifier activating enzyme 6)
- VMP1 (vacuole membrane protein 1)
- NAV1 (neuron navigator 1)
- PPFIBP1 (PPFIB scaffold protein 1)
- TPM4 (tropomyosin 4)
- PIK3C2A (phosphatidylinositol-4-phosphate 3-kinase catalytic subunit type 2 alpha)
- THOC2 (THO complex subunit 2)
- GOLGB1 (golgin B1)
- APBB2 (amyloid beta precursor protein binding family B member 2)
- SLC4A7 (solute carrier family 4 member 7)
- ARHGEF12 (Rho guanine nucleotide exchange factor 12)
- CDC42BPA (CDC42 binding protein kinase alpha)
- ZFP36L1 (ZFP36 like 1 zinc finger CCCH-type)
- DTNA (dystrobrevin alpha)
- HOOK2 (hook microtubule tethering protein 2)
- DDX1 (DEAD-box helicase 1)
- HSP90AB1 (heat shock protein 90 alpha family class B member 1)
- GSK3B (glycogen synthase kinase 3 beta)
- SSH2 (slingshot protein phosphatase 2)
- BPTF (bromodomain PHD finger transcription factor)
- SLIT2 (slit guidance ligand 2)
- RPL31 (ribosomal protein L31)
- ATP13A3 (ATPase 13A3)
- SERINC5 (serine incorporator 5)
- RNF145 (ring finger protein 145)
- BHLHE40 (basic helix-loop-helix family member e40)
- ARHGAP32 (Rho GTPase activating protein 32)
- RBM39 (RNA binding motif protein 39)
- NBAS (NBAS subunit of NRZ tethering complex)
- OGA (O-GlcNAcase)
- SLC38A2 (solute carrier family 38 member 2)
- GOLGA4 (golgin A4)
- ERC1 (ELKS/RAB6-interacting/CAST family member 1)
- SOD2 (superoxide dismutase 2)
- FLNB (filamin B)
- POTEF (POTE ankyrin domain family member F)
- KDM4C (lysine demethylase 4C)
- IGF1R (insulin like growth factor 1 receptor)
- PTPN12 (protein tyrosine phosphatase non-receptor type 12)
- ZSWIM6 (zinc finger SWIM-type containing 6)
- CXCL8 (C-X-C motif chemokine ligand 8)
- RAB7A (RAB7A, member RAS oncogene family)
- RUNX1 (RUNX family transcription factor 1)
- POLR2A (RNA polymerase II subunit A)
- TPR (translocated promoter region, nuclear basket protein)
- IMMP2L (inner mitochondrial membrane peptidase subunit 2)
- KTN1 (kinectin 1)
- MT2A (metallothionein 2A)
- NDRG1 (N-myc downstream regulated 1)
- IGF2BP2 (insulin like growth factor 2 mRNA binding protein 2)
- MPP2 (MAGUK p55 scaffold protein 2)
- VCL (vinculin)
- EEF2 (eukaryotic translation elongation factor 2)
- EIF1 (eukaryotic translation initiation factor 1)
- RPS8 (ribosomal protein S8)
- ATXN1 (ataxin 1)
- TMEM87A (transmembrane protein 87A)
- MAML2 (mastermind like transcriptional coactivator 2)
- MACF1 (microtubule actin crosslinking factor 1)
- HSP90AA1 (heat shock protein 90 alpha family class A member 1)
- SPAG9 (sperm associated antigen 9)
- HELZ (helicase with zinc finger)
- RAB1A (RAB1A, member RAS oncogene family)
- BRD2 (bromodomain containing 2)
- B2M (beta-2-microglobulin)
- RPS6 (ribosomal protein S6)
- ABL2 (ABL proto-oncogene 2, non-receptor tyrosine kinase)
- EFNA5 (ephrin A5)
- HNRNPC (heterogeneous nuclear ribonucleoprotein C)
- TENM3 (teneurin transmembrane protein 3)
- FAM13A (family with sequence similarity 13 member A)
- MBNL1 (muscleblind like splicing regulator 1)
- ARID4B (AT-rich interaction domain 4B)
- ACTG1 (actin gamma 1)
- HSPA5 (heat shock protein family A (Hsp70) member 5)
- NF1 (neurofibromin 1)
- RPL26 (ribosomal protein L26)
- IGFBP3 (insulin like growth factor binding protein 3)
- TOP1 (DNA topoisomerase I)
- ANKRD11 (ankyrin repeat domain 11)
- RPL37A (ribosomal protein L37a)
- BRAF (B-Raf proto-oncogene, serine/threonine kinase)
- SLTM (SAFB like transcription modulator)
- RPL11 (ribosomal protein L11)
- RABGEF1 (RAB guanine nucleotide exchange factor 1)
- PLOD2 (procollagen-lysine,2-oxoglutarate 5-dioxygenase 2)
- SPTBN1 (spectrin beta, non-erythrocytic 1)
- DST (dystonin)
- RPS12 (ribosomal protein S12)
- TNFRSF10B (TNF receptor superfamily member 10b)
- ZNF292 (zinc finger protein 292)
- HMGA2 (high mobility group AT-hook 2)
- TAF15 (TATA-box binding protein associated factor 15)
- ATP2B1 (ATPase plasma membrane Ca2+ transporting 1)
- DSCAM (DS cell adhesion molecule)

Decreased expression (100):
- PDE4D (phosphodiesterase 4D)
- CD55 (CD55 molecule (Cromer blood group))
- PLCB1 (phospholipase C beta 1)
- EGFR (epidermal growth factor receptor)
- KMT2C (lysine methyltransferase 2C)
- IGF2 (insulin like growth factor 2)
- ZC3HAV1 (zinc finger CCCH-type containing, antiviral 1)
- FNDC3B (fibronectin type III domain containing 3B)
- HSP90B1 (heat shock protein 90 beta family member 1)
- PDE3A (phosphodiesterase 3A)
- PSD3 (pleckstrin and Sec7 domain containing 3)
- FNDC3A (fibronectin type III domain containing 3A)
- SLC2A13 (solute carrier family 2 member 13)
- PARD3 (par-3 family cell polarity regulator)
- RIGI (RNA sensor RIG-I)
- HNRNPU (heterogeneous nuclear ribonucleoprotein U)
- BBX (BBX high mobility group box domain containing)
- APP (amyloid beta precursor protein)
- RORA (RAR related orphan receptor A)
- SRGAP1 (SLIT-ROBO Rho GTPase activating protein 1)
- TPT1 (tumor protein, translationally-controlled 1)
- GNPDA1 (glucosamine-6-phosphate deaminase 1)
- AOPEP (aminopeptidase O (putative))
- SHANK2 (SH3 and multiple ankyrin repeat domains 2)
- TAX1BP1 (Tax1 binding protein 1)
- PDLIM5 (PDZ and LIM domain 5)
- THSD4 (thrombospondin type 1 domain containing 4)
- DOCK5 (dedicator of cytokinesis 5)
- CDH13 (cadherin 13)
- GPC6 (glypican 6)
- SMYD3 (SET and MYND domain containing 3)
- RPL35A (ribosomal protein L35a)
- DCBLD2 (discoidin, CUB and LCCL domain containing 2)
- PRRC2C (proline rich coiled-coil 2C)
- PDE10A (phosphodiesterase 10A)
- SETD5 (SET domain containing 5)
- CPEB4 (cytoplasmic polyadenylation element binding protein 4)
- ASPH (aspartate beta-hydroxylase)
- CTBP2 (C-terminal binding protein 2)
- RAB10 (RAB10, member RAS oncogene family)
- MCL1 (MCL1 apoptosis regulator, BCL2 family member)
- MAP4 (microtubule associated protein 4)
- ROBO2 (roundabout guidance receptor 2)
- SMAD3 (SMAD family member 3)
- SEMA3A (semaphorin 3A)
- TANC2 (tetratricopeptide repeat, ankyrin repeat and coiled-coil containing 2)
- PTMA (prothymosin alpha)
- NUFIP2 (nuclear FMR1 interacting protein 2)
- SQSTM1 (sequestosome 1)
- CANX (calnexin)
- TLK1 (tousled like kinase 1)
- ERBIN (erbb2 interacting protein)
- PTPRM (protein tyrosine phosphatase receptor type M)
- GMDS (GDP-mannose 4,6-dehydratase)
- PGK1 (phosphoglycerate kinase 1)
- TCF12 (transcription factor 12)
- ARB2A (ARB2 cotranscriptional regulator A)
- KDM2A (lysine demethylase 2A)
- VIM (vimentin)
- SAMD4A (sterile alpha motif domain containing 4A)
- ADAMTS6 (ADAM metallopeptidase with thrombospondin type 1 motif 6)
- HNRNPA2B1 (heterogeneous nuclear ribonucleoprotein A2/B1)
- SRPK2 (SRSF protein kinase 2)
- TXNRD1 (thioredoxin reductase 1)
- AGAP1 (ArfGAP with GTPase domain, ankyrin repeat and PH domain 1)
- DOCK4 (dedicator of cytokinesis 4)
- ELL2 (elongation factor for RNA polymerase II 2)
- GRB10 (growth factor receptor bound protein 10)
- NALF1 (NALCN channel auxiliary factor 1)
- ZMYM2 (zinc finger MYM-type containing 2)
- PRKCA (protein kinase C alpha)
- LRRFIP1 (LRR binding FLII interacting protein 1)
- GBE1 (1,4-alpha-glucan branching enzyme 1)
- SND1 (staphylococcal nuclease and tudor domain containing 1)
- ADIPOR2 (adiponectin receptor 2)
- MARCHF7 (membrane associated ring-CH-type finger 7)
- ESYT2 (extended synaptotagmin 2)
- NAP1L1 (nucleosome assembly protein 1 like 1)
- YWHAG (tyrosine 3-monooxygenase/tryptophan 5-monooxygenase activation protein gamma)
- PKM (pyruvate kinase M1/2)
- FN1 (fibronectin 1)
- ASH1L (ASH1 like histone lysine methyltransferase)
- EXT1 (exostosin glycosyltransferase 1)
- TAS2R14 (taste 2 receptor member 14)
- COPA (coat protein complex I subunit alpha)
- NCOA3 (nuclear receptor coactivator 3)
- PTBP3 (polypyrimidine tract binding protein 3)
- CERS6 (ceramide synthase 6)
- CUL4A (cullin 4A)
- FMNL2 (formin like 2)
- ITGA2 (integrin subunit alpha 2)
- NFIA (nuclear factor I A)
- NBEAL1 (neurobeachin like 1)
- AKAP12 (A-kinase anchoring protein 12)
- ERO1A (endoplasmic reticulum oxidoreductase 1 alpha)
- EXOC6B (exocyst complex component 6B)
- KMT2E (lysine methyltransferase 2E (inactive))
- FTH1 (ferritin heavy chain 1)
- RAD51B (RAD51 paralog B)
- NPM1 (nucleophosmin 1)
